Idarubicin (hydrochloride)_NCI-H1573
Homo sapiens, Harmonizome dataset Tahoe Therapeutics Tahoe 100M Perturbation Atlas

Idarubicin (hydrochloride) perturbation in NCI-H1573 cell line (Tahoe Therapeutics)

Set type: drug perturbation
Association: gene-drug perturbation associations by differential expression of gene following drug perturbation
Measurement: gene expression by RNA-seq

Increased expression (100):
- GAPDH (glyceraldehyde-3-phosphate dehydrogenase)
- GPRC5A (G protein-coupled receptor class C group 5 member A)
- EGR1 (early growth response 1)
- PHLDA1 (pleckstrin homology like domain family A member 1)
- GRAMD1B (GRAM domain containing 1B)
- FTH1 (ferritin heavy chain 1)
- CEACAM6 (CEA cell adhesion molecule 6)
- ERRFI1 (ERBB receptor feedback inhibitor 1)
- STC1 (stanniocalcin 1)
- CEMIP (cell migration inducing hyaluronidase 1)
- CYP24A1 (cytochrome P450 family 24 subfamily A member 1)
- LANCL2 (LanC like glutathione S-transferase 2)
- CES1 (carboxylesterase 1)
- SMAD3 (SMAD family member 3)
- CEACAM5 (CEA cell adhesion molecule 5)
- RPS6 (ribosomal protein S6)
- SRRM2 (serine/arginine repetitive matrix 2)
- DOCK5 (dedicator of cytokinesis 5)
- MT2A (metallothionein 2A)
- EPAS1 (endothelial PAS domain protein 1)
- AKAP9 (A-kinase anchoring protein 9)
- ATP11A (ATPase phospholipid transporting 11A)
- PM20D1 (peptidase M20 domain containing 1)
- ELL2 (elongation factor for RNA polymerase II 2)
- IMMP2L (inner mitochondrial membrane peptidase subunit 2)
- AREG (amphiregulin)
- SLTM (SAFB like transcription modulator)
- SAMD4A (sterile alpha motif domain containing 4A)
- AKAP12 (A-kinase anchoring protein 12)
- SMYD3 (SET and MYND domain containing 3)
- PITPNC1 (phosphatidylinositol transfer protein cytoplasmic 1)
- BCAR3 (BCAR3 adaptor protein, NSP family member)
- CXCL8 (C-X-C motif chemokine ligand 8)
- EZR (ezrin)
- ETS1 (ETS proto-oncogene 1, transcription factor)
- RPS2 (ribosomal protein S2)
- FAM13A (family with sequence similarity 13 member A)
- PCBP2 (poly(rC) binding protein 2)
- BOD1L1 (biorientation of chromosomes in cell division 1 like 1)
- TXNRD1 (thioredoxin reductase 1)
- SLCO4A1 (solute carrier organic anion transporter family member 4A1)
- THSD4 (thrombospondin type 1 domain containing 4)
- RBM25 (RNA binding motif protein 25)
- SLK (STE20 like kinase)
- MACC1 (MET transcriptional regulator MACC1)
- GOLGA4 (golgin A4)
- SHANK2 (SH3 and multiple ankyrin repeat domains 2)
- MSN (moesin)
- ITGA2 (integrin subunit alpha 2)
- SYAP1 (synapse associated protein 1)
- WWOX (WW domain containing oxidoreductase)
- TMF1 (TATA element modulatory factor 1)
- EYA2 (EYA transcriptional coactivator and phosphatase 2)
- NR3C1 (nuclear receptor subfamily 3 group C member 1)
- TNRC6A (trinucleotide repeat containing adaptor 6A)
- TSC22D2 (TSC22 domain family member 2)
- KCNK1 (potassium two pore domain channel subfamily K member 1)
- MKNK2 (MAPK interacting serine/threonine kinase 2)
- PCCA (propionyl-CoA carboxylase subunit alpha)
- ANK3 (ankyrin 3)
- VIM (vimentin)
- NTSR1 (neurotensin receptor 1)
- BCL9L (BCL9 like)
- ELF3 (E74 like ETS transcription factor 3)
- HSP90AA1 (heat shock protein 90 alpha family class A member 1)
- RTN4 (reticulon 4)
- DHFR (dihydrofolate reductase)
- SRSF4 (serine and arginine rich splicing factor 4)
- ATP2B1 (ATPase plasma membrane Ca2+ transporting 1)
- SF3A1 (splicing factor 3a subunit 1)
- IGF2BP2 (insulin like growth factor 2 mRNA binding protein 2)
- MAP4K4 (mitogen-activated protein kinase kinase kinase kinase 4)
- RPS12 (ribosomal protein S12)
- TMEM45B (transmembrane protein 45B)
- BCAS3 (BCAS3 microtubule associated cell migration factor)
- TNFAIP3 (TNF alpha induced protein 3)
- ANKRD11 (ankyrin repeat domain 11)
- BLZF1 (basic leucine zipper nuclear factor 1)
- EP400 (E1A binding protein p400)
- PNN (pinin, desmosome associated protein)
- PPIG (peptidylprolyl isomerase G)
- DCBLD2 (discoidin, CUB and LCCL domain containing 2)
- MLPH (melanophilin)
- HSP90AB1 (heat shock protein 90 alpha family class B member 1)
- PPFIBP1 (PPFIB scaffold protein 1)
- SRSF11 (serine and arginine rich splicing factor 11)
- CIB1 (calcium and integrin binding 1)
- EIF3A (eukaryotic translation initiation factor 3 subunit A)
- CEP290 (centrosomal protein 290)
- PGAM4 (phosphoglycerate mutase family member 4)
- DTNA (dystrobrevin alpha)
- YBX3 (Y-box binding protein 3)
- FOXP1 (forkhead box P1)
- ATP13A3 (ATPase 13A3)
- CHMP1B (charged multivesicular body protein 1B)
- TPM3 (tropomyosin 3)
- EIF2AK2 (eukaryotic translation initiation factor 2 alpha kinase 2)
- TM4SF1 (transmembrane 4 L six family member 1)
- PCLO (piccolo presynaptic cytomatrix protein)
- MAGEA4 (MAGE family member A4)

Decreased expression (100):
ERO1A, TMSB10, INTS6, PTPRM, EGFR, LRP1B, CAV1, LAMC2, SOD2, ASPH, PTGS2, HSPA5, TPT1, PDLIM5, CAPZA2, LDHA, ANXA2, RNF213, AHNAK, LMO7, ARIH1, CTNNA1, BIRC3, HOMER1, RICTOR,
PKM, RPS24, SCD, TMTC2, NABP1, ANKRD10, NDRG1, ACTG1, CST3, CD55, FBXO11, SCEL, GSK3B, HNRNPU, HERC4, ABLIM1, PTMA, SPDYA, PGK1, USP9X, ATP1B1, SLC38A1, POLR2A, BIRC6, LOC112694756,
GPC6, RBPJ, RAB7A, HDLBP, HSP90B1, AKR1C1, WASF2, FNDC3B, DSCAM, RPL35A, S100A10, PATJ, PPP6R3, GM2A, SPAG9, RAB1A, MORF4L2, ZSWIM6, KRT8, RIMS2, VCL, TOP1, H1-0, MCTP1, GNAS,
CAMTA1, FTL, PHLDB2, HNRNPA2B1, USP53, GULP1, RPL34, APLP2, UVRAG, CANX, WDR45B, SLC7A11, KDM3A, KCMF1, HLA-B, RPLP1, TRAF3, PDE8A, PTPRJ, PIK3R3, SMG1, AEBP2, MYL12A, NSUN6, BBX
